# CRCGN013_HEPG2_24H:G04

Organism: Homo sapiens
Source: Harmonizome dataset Carcinogenome Chemical Perturbation Carcinogenicity Signatures
Set type: small molecule perturbation
Association: gene-small molecule perturbation associations by differential expression of gene following small molecule perturbation
Measurement: gene expression by L1000 assay

choline chloride 5.03 um perturbation at 24 h in HEPG2 (Carcinogenome)

Increased expression (20):
MLLT11, LYN, GPER1, CHN1, CEBPZ, DNAJB2, PDLIM1, EAPP, CIAO3, CDPF1, IQGAP1, NSDHL, JADE2, KIF20A, SMARCD2, GNAI1, GSTZ1, ABHD4, RAB21, DUSP11

Decreased expression (24):
- IARS2 (isoleucyl-tRNA synthetase 2, mitochondrial)
- UGDH (UDP-glucose 6-dehydrogenase)
- SLC35F2 (solute carrier family 35 member F2)
- ABCF1 (ATP binding cassette subfamily F member 1)
- ENOPH1 (enolase-phosphatase 1)
- NRIP1 (nuclear receptor interacting protein 1)
- FAIM (Fas apoptotic inhibitory molecule)
- MAP7 (microtubule associated protein 7)
- CNDP2 (carnosine dipeptidase 2)
- GDF15 (growth differentiation factor 15)
- OXA1L (OXA1L mitochondrial inner membrane insertase)
- LAP3 (leucine aminopeptidase 3)
- EGF (epidermal growth factor)
- PSRC1 (proline and serine rich coiled-coil 1)
- ZW10 (zw10 kinetochore protein)
- PPP2R5E (protein phosphatase 2 regulatory subunit B'epsilon)
- SUPV3L1 (Suv3 like RNA helicase)
- MRPS2 (mitochondrial ribosomal protein S2)
- MAPK13 (mitogen-activated protein kinase 13)
- DHRS7 (dehydrogenase/reductase 7)
- PLXDC1 (plexin domain containing 1)
- NGRN (neugrin, neurite outgrowth associated)
- TSPAN15 (tetraspanin 15)
- GRB7 (growth factor receptor bound protein 7)
